Organism: Homo sapiens
Source: Harmonizome dataset NIBR DRUG-seq U2OS MoA Box Gene Expression Profiles
Set type: drug perturbation
Association: gene-drug perturbation associations by differential expression of gene following drug perturbation
Measurement: gene expression by RNA-seq

Increased expression (1):
ACP7

Decreased expression (3):
SSH1 PPP1CA GRN

Gene list: AC-77-VS60_0.01uM
Dose=0.01uM, Reserpine, Vesicular Monoamine Transporter 2 (VMAT2) Inhibitors;Norepinephrine Uptake Inhibitor targeting SLC18A1, SLC18A2 (Novartis, 5770)
Link: https://pubchem.ncbi.nlm.nih.gov/compound/5770
